Gene set: CPC008 MCF7 6H-ncgc00184830-01-10.0
Species: Homo sapiens
Database: Enrichr library LINCS L1000 Chem Pert
Set type: genes differentially expressed after treatment with a drug or compound
Resource: https://clue.io/

Up-regulated or higher (52):
ARHGAP33, ASAP2, ASMTL, ASPH, ATAD2, ATOSB, ATP11B, ATXN2L, BET1, C11orf71, CADM4, CALU, CAPN10, CCDC59, CEP72, CHL1, CNOT1, CYP1A2, FBLN1, GPRASP3, HBB, HNRNPA3, IFNA14, JUN, KCNH4,
KCNK1, KIR3DL1, LILRB3, LUM, NOX4, NR2E3, NR4A2, PDPK1, POLR1HASP, PRCP, PRPF18, PTMA, RADX, RBMS1, SHTN1, SPINK2, ST8SIA3, TP53AIP1, WASHC4, WFDC8, ZNF839, ZNF84, ZNF93, ZNHIT1, ZNRF4,
ZPBP, ZRSR2

Down-regulated or lower (56):
ADCY2, ALDOC, APBB2, ARHGAP28, ATP6V0E1, ATXN7L1, BABAM2, BLNK, BLOC1S1, BRD3OS, CACNA1I, CACNA2D1, CARMIL1, CCDC85C, CD3G, CD84, CENPM, CHD3, CHTOP, COL9A2, CRB1, CREBBP, CYLD, DDX19A, DUSP3,
EIF1AX, ERAP1, GOLGA2, GPD2, H2AC11, HADHB, HESX1, HLF, HLTF, JADE2, KIF14, KLHL21, LIPA, LOC100287483, LPCAT4, LSR, NRAS, NUSAP1, PSMD2, RFX5, SLC25A14, SMNDC1, STK10, TMCO1, USP14,
ZNF586, ZSCAN18, ZSCAN2, ZSCAN5A, ZSWIM1, ZWILCH
